# BRD-A25775766_-666_MCF7_24.0_h_10.0_um

Organism: Homo sapiens
Source: Harmonizome dataset LINCS L1000 CMAP Signatures of Differentially Expressed Genes for Small Molecules
Set type: small molecule perturbation
Association: gene-small molecule associations by differential expression of gene following small molecule perturbation
Measurement: gene expression by L1000 assay

Increased expression (48):
- DUSP5 (dual specificity phosphatase 5)
- SQSTM1 (sequestosome 1)
- UGDH (UDP-glucose 6-dehydrogenase)
- ZMAT3 (zinc finger matrin-type 3)
- GDF15 (growth differentiation factor 15)
- ME1 (malic enzyme 1)
- GCLM (glutamate-cysteine ligase modifier subunit)
- MAPKAPK2 (MAPK activated protein kinase 2)
- HMOX1 (heme oxygenase 1)
- AKR1B10 (aldo-keto reductase family 1 member B10)
- IER3 (immediate early response 3)
- TRIM16 (tripartite motif containing 16)
- TSKU (tsukushi, small leucine rich proteoglycan)
- ABCC3 (ATP binding cassette subfamily C member 3)
- GPRC5A (G protein-coupled receptor class C group 5 member A)
- LRP10 (LDL receptor related protein 10)
- G6PD (glucose-6-phosphate dehydrogenase)
- ITGB5 (integrin subunit beta 5)
- CTSB (cathepsin B)
- AKR1C2 (aldo-keto reductase family 1 member C2)
- NEFL (neurofilament light chain)
- GPX2 (glutathione peroxidase 2)
- MICAL2 (microtubule associated monooxygenase, calponin and LIM domain containing 2)
- FOSL1 (FOS like 1, AP-1 transcription factor subunit)
- SESN1 (sestrin 1)
- DUSP4 (dual specificity phosphatase 4)
- KYNU (kynureninase)
- SMAD3 (SMAD family member 3)
- BAX (BCL2 associated X, apoptosis regulator)
- AKR1C1 (aldo-keto reductase family 1 member C1)
- NQO2 (N-ribosyldihydronicotinamide:quinone dehydrogenase 2)
- GULP1 (GULP PTB domain containing engulfment adaptor 1)
- ABCB6 (ATP binding cassette subfamily B member 6 (LAN blood group))
- NQO1 (NAD(P)H quinone dehydrogenase 1)
- TXNRD1 (thioredoxin reductase 1)
- IL13RA1 (interleukin 13 receptor subunit alpha 1)
- UCHL1 (ubiquitin C-terminal hydrolase L1)
- ABHD4 (abhydrolase domain containing 4, N-acyl phospholipase B)
- MAFG (MAF bZIP transcription factor G)
- SLC7A11 (solute carrier family 7 member 11)
- OSMR (oncostatin M receptor)
- AKR1C3 (aldo-keto reductase family 1 member C3)
- RAP1GAP (RAP1 GTPase activating protein)
- CES1 (carboxylesterase 1)
- FTH1 (ferritin heavy chain 1)
- CDKN1A (cyclin dependent kinase inhibitor 1A)
- ECPAS (Ecm29 proteasome adaptor and scaffold)
- NEBL (nebulette)

Decreased expression (28):
IGL ZBTB10 HNMT TUBA1A TNNT1 1060P11.3 VTCN1 TMEM14A TSC22D1 GPM6A ACSL5 PKIG TPD52 FABP5 HLF NFIB HEBP1 C4BPA TPBG CNR1 GATM HEY1 DLK1 TST KRT23
LOC100505650 TACSTD2 KRT5
